Gene list: LDAF1
Species: Homo sapiens
Database: Harmonizome dataset CM4AI KOLF21J CRISPRi Gene Perturbation Atlas
Description: lipid droplet assembly factor 1 (NCBI Entrez Gene Database, 57146)
Set type: gene perturbation
Association: gene-gene perturbation associations by differential expression of gene A following perturbation of gene B
Measurement: gene expression by RNA-seq

Increased expression (243):
SCGB3A1, TMPRSS15, CAMK2B, TFEC, MAPK8IP2, AADACL4, DNAAF1, TMIGD1, SIM1, WT1, GP1BA, SLC5A8, PON1, BLNK, SAMD11, TXLNB, NIM1K, S100A2, SPINT4, CLEC20A, DNAAF6, RS1, ITGAL, GLOD5, CELF3,
NXPE4, ENTHD1, NXPE2, SERPINA12, DMP1, NYAP2, PCDHA7, SCRT2, LY86, MAP3K7CL, NANOS3, NXPH4, ADAD2, LOC124901449, SLC28A3, SLC28A2, DLX4, LBX2, JCHAIN, CRYAA, DIRAS2, TYRP1, FETUB, DNASE1L2, MGAM2,
PRSS41, TM4SF20, OR10A5, OR2AG1, CDKN2B, PDE7B, CDRT15, AMBN, FAM90A24, DNAI7, MYOCOS, STING1, PHF24, AVPR1B, GPR35, TAF9B, PDC, PLAAT2, CLXN, GARIN4, FAM90A11, ACKR5, CIMIP2B, SPMIP10, SPATA31H1,
ADAMTSL4-AS2, CTXND1, GREP1, RSPH4A, TMPRSS6, ASB4, PRR18, TLR4, TLR1, NHLRC4, GARIN6, ZIC4, NPIPB9, CYP3A4, ARMS2, CLDN22, PGA3, VSIG8, ABCA8, TUBA4B, DYNAP, LTB, LRRC71, OR2D3, OOSP1,
CD79A, OIT3, KCNV1, PCDHGB2, CABP7, IBSP, BMX, LRRC32, ZP1, FAIM2, LAMB3, LMX1B, ANKRD62, FKBP1C, ACSM4, HEMGN, MAPK11, MORC1, DRC1, DAW1, KRTAP5-10, CTSE, ZNF596, ANKRD55, TEX11,
C20orf144, LGALS12, DHH, SERPINA3, C22orf42, GSTA2, CRHBP, PRSS37, SLC6A12, OTOP2, NOX1, GPR61, EBLN1, TMIGD3, SLC7A4, CHRM4, MAEL, LRRC74A, RHAG, SYTL5, ENPP6, LRRC24, PPP1R3G, ROM1, SPDEF,
OR4E2, FCER1A, PSORS1C2, ITGAX, SCN3A, CHRNA10, FGF7, CHD2, POU6F2, SMTNL1, MMP16, ARHGEF15, ATG3, RUFY1, CCDC158, TMEM68, ERMARD, GNAT2, PTGER2, SPX, TNS1-AS1, CTXN2, DUSP26, PPP1R12A, CREB3L4,
MTNR1A, RALGPS2, GHITM, PAK1, ODC1, NFIL3, PLEKHH3, ANKRD23, GNB2, GPR161, NMUR1, HMGCLL1, SLC67A2, H1-2, HEXB, PNRC1, TCF7L1, SUCLG1, PRRG3, PRSS22, C1RL, SMIM11, SSBP4, ZFPM1, RTL8B,
DRG1, SREBF2, FAT4, ENTPD4, DNAJC6, HYKK, FRYL, HCN3, ADGRA2, FBP2, TOMM40L, ING3, MYCBP, AFAP1L2, VPS54, MCTP1, PROS1, KNDC1, PDE11A, SYN2, PANX1, ENDOD1, STEAP2, PCBP3, NOTCH2NLA,
NDC1, COL6A2, CDH6, KANK3, TNFRSF21, MRPS35, TENT5B, TMEM263, MDGA1, USP40, EFCAB12, ADAM11, RAB11FIP1, AMFR, ACOT9, HAPLN4, BGN, TOM1

Decreased expression (115):
ARHGEF33, NHLH1, CTF1, PLEKHD1, CALR3, CXCR4, ADRB2, SHISA3, SYCP2, CHRND, CABP4, OSGIN1, LRRC36, CLCNKA, GOLGA6B, HPGD, NPSR1, HK3, SLC22A14, GIPC3, BHLHA15, PCDHGA9, KLB, LMX1A, PROC,
TRIM7, SEZ6L, NT5DC4, GPR62, DNAJC7, EXOG, POU2AF3, PHF20L1, MAN2B2, WWC1, DDX47, NPB, NIPSNAP3B, PCDH17, PCIF1, CENPN, TAFA1, SLC35F4, LGALSL, TMED2, FEZ2, VARS2, EPB41L5, COQ2, USHBP1,
PLEKHJ1, LDAF1, LGALS3, TRIM58, IFNAR2, RIMS2, TPCN2, FGFR1OP2, POMGNT2, FAM76A, DNAJC15, LFNG, RIPK4, OR2A12, SAXO5, ENPP3, TCIRG1, FAM222A, NPC2, ZIC2, C17orf100, GET4, FSIP2, ANKRD42-DT, C17orf114,
DRC3, LGALS14, HAPLN1, RHOV, TRERF1, AADACL3, VN1R1, KCNK7, R3HDM1, NPHP4, CFAP91, LYSMD3, CCDC110, GPR20, ZKSCAN7, TRIM32, POGLUT2, TXNDC9, NME8, ERLIN2, VAMP4, OPLAH, ITCH, ZNF521, LRRC20,
FHIP2B, CTNNA2, STK11, SOX4, RIPPLY3, TESC, MMD, USP22, HEXIM2, STK11IP, GCNT1, APTX, UAP1, PSMA3, CNOT11
